# Skimmianine

Organism: Homo sapiens
Source: Enrichr library LINCS L1000 Chem Pert Consensus Sigs
Set type: genes differentially expressed after treatment with a drug or compound
Resource: https://maayanlab.cloud/sigcom-lincs/#/Download

Up-regulated or higher (245):
A2M, ABCB1, ABCC4, ACTG2, ADH1B, ADIPOQ, AGR2, AKAP12, AKAP8L, AKT3, ALDH1A3, AMIGO2, AOC3, AQP1, AREG, ARHGAP15, ARPC1B, ASCL1, ASRGL1, ATP13A1, ATP2B4, ATP5PD, ATP6AP1, ATP8B4, AXL,
BEX1, BST2, C3, C7, CAB39, CCL5, CD8A, CDC20, CDCA4, CDH6, CHGB, CIT, CLSTN2, CNDP2, COL15A1, COL1A2, COL6A1, COL6A2, COL9A3, CP, CPM, CPSF1, CRIP2, CRISP3, CRISPLD2,
CXCL12, DACH1, DCBLD2, DDX39A, DDX42, DEFB1, DHDDS, DNAJA3, DPYSL3, DSTN, EGR1, EIF5, EPCAM, EPHB2, EPS8, ERBB2, FAM171A1, FBLN1, FBP1, FCMR, FEZ1, FJX1, FNBP1, FOS, FRZB,
FSTL1, G0S2, GALNS, GANAB, GEM, GLRX5, GNAS, GNG11, GPRC5A, GPRC5B, GREB1, GUCY1A1, GZMB, HACD1, HAPLN1, HLA-DQB1, HMGB3, HNRNPM, HSP90AB1, IER2, IFI27, IFITM1, IFT122, IGF1, IGFBP6,
INAVA, IQCK, ISOC1, ITGA3, JADE2, JCHAIN, JMJD6, JPT1, KANK2, KIF20A, KLRB1, KPNA2, KRT18, KRT19, LAMB1, LAPTM4B, LDHB, LGALS1, LGALS3BP, LHFPL6, LPL, MAGEA12, MAGEA3, MAGEA6, MAL,
MAPK13, MCOLN1, MDK, MFAP4, MGLL, MGST3, MMD, MRPS16, MS4A12, MUC16, MXRA7, MYBL1, MYCBP, MYH10, MYH11, MYL9, NCOA2, NDUFB1, NEK3, NFKBIA, NHERF1, NKG7, NME7, NOX1, NPY1R,
NR4A2, NRIP3, NUP85, NYNRIN, OBSL1, OGA, OLFML3, PBX1, PEG10, PFN2, PHLDA1, PLA2G2A, PLAAT3, PLCB3, PLCB4, PLK1, PNMA8A, PODXL, POSTN, PPOX, PRKAR2B, PRKCH, PRKCQ, PROSER1, PTGIS,
PTGS2, PTP4A3, PTPN22, PTTG1, PZP, RAC2, RBM34, RBP1, RGS1, RGS10, RNASEH2A, RRS1, SAMHD1, SCD, SERPINE2, SFRP1, SFRP4, SGCE, SHTN1, SLC20A1, SLC26A2, SLC26A3, SLC35F2, SLC75A1, SLIT2,
SNX7, SOD3, SORBS1, SOX11, SPARC, SPDEF, SPON1, SPR, SRPX, SRSF1, SULF1, TACC3, TAF15, TATDN2, TENT5A, TESC, TFPI2, TGM2, THBS1, TM9SF3, TMCC2, TMEM14B, TMEM255A, TNS1, TOX,
TPX2, TRAM1, TRIM14, TRIM44, TRIM8, TSPAN12, TSPAN4, TUBA1A, U2AF1, UBE2S, UCHL1, USP11, UTP3, VEZF1, WFDC2, WT1, WWC1, XCL1, XK, ZCCHC24

Down-regulated or lower (246):
ABCC2 ABHD2 ABHD4 ABLIM1 ACSL1 ACSL4 ADAMTS5 ADM AHR AK4 AKR1B10 ANPEP ANXA10 AOPEP APOB APOBEC3A AQP3 AQP9 ARG2 ARPP19 ATF4 ATP11B ATP8A1 AZGP1 BAALC
BID BMP4 C4BPB CALML3 CALML5 CAV2 CCNB1 CCR1 CD9 CDKN1A CEBPG CEMIP CEP57 CHI3L1 CHST15 CIAO3 CKAP4 CLC CLCA2 CLIP1 CLTB CNOT4 COLEC12 COXFA4L2 CRK
CSTA CTNND1 CTSH CXADR CXCL1 CXCL5 CXCL6 CYP4F3 DDIT4 DIO1 DNAJB9 DOCK4 DPYD DSC3 DSG3 DSP DUOX2 DYNC1I1 EXT1 F12 F2RL1 FGF13 FKBP14 FLNB GABRE
GABRP GALNT1 GBP2 GJA1 GLTP GNA15 GNAI1 GPM6B GPNMB GPR137B GPX2 GSDMB HBP1 HDAC4 HEBP2 HERPUD1 HEY1 HK2 HMG20B HMGCR HMOX1 HSD17B6 HYAL1 IFRD1 IFRD2
IL1R1 IL1R2 IL1RN INSIG2 IRF6 ITGA5 ITGA6 ITIH2 JUP KANK1 KCNJ2 KLF4 KLK10 KLK6 KRT13 KRT14 KRT15 KRT16 KRT17 KRT23 KRT5 KRT6A KRT6B LIMK2 LMO4
LPAR6 LTF LY6D LY96 LYPD3 LYST LYZ MAFB MAGT1 MAP3K5 MAP7 MICALL1 MME MMP12 MMP9 MORC4 MPZL2 MSMO1 MSRB1 MT1M MYBPC1 NDRG1 NDRG4 NFAT5 NFATC3
NIP7 NOL3 NTRK2 NUP50 NUPR1 OSBPL8 PCK2 PDE10A PDE4B PDE4DIP PERP PI3 PIR PKP1 PLK2 PLPP3 PLS3 PMP22 PPFIBP2 PPL PRTN3 PSAT1 PSD3 PTPRE QPCT
RGCC RPS6KA2 RRAGD RTN2 S100A12 S100A14 S100A2 S100A7 S100A8 S100A9 S100P SC5D SCGB2A2 SCML1 SDC2 SERINC5 SERPINA1 SERPINB3 SERPINB4 SERPINB5 SFN SGK1 SLC16A1 SLC1A1 SLC2A3
SLC33A1 SLC38A2 SLC39A14 SLC7A11 SLCO4A1 SNAI2 SOD2 SORBS2 SPRR1A SPRR1B SPRR3 SST STC2 STX12 SVIL TBC1D4 TBPL1 TBX3 TCN1 TFAP2C TLR4 TM4SF1 TM4SF4 TMEM267 TMEM45A
TP63 TPD52L1 TPST2 TRIB2 TRIM29 TSC22D3 TSPO TTC33 TUBA4A VASP VEGFA VNN1 VSNL1 WASHC4 WDR47 WDR7 WNT5A XBP1 YWHAE ZFP36L1 ZNF750
